Organism: Homo sapiens
Source: Enrichr library LINCS L1000 Chem Pert
Set type: genes differentially expressed after treatment with a drug or compound
Resource: https://clue.io/

Up-regulated or higher (34):
BEX4, INTS9, NR0B2, NR0B1, LRPAP1, DKFZP434A062, LSM14A, CRB1, AGPAT3, LDLRAP1, LDAH, BZW1, OR2J3, DUSP22, CLTB, PAGR1, CDKN1B, TBC1D1, GYS1, ESR1, ARID4B, NR1H2, P4HA2, ATN1, APOF,
ANXA2P2, ERAL1, ODR4, DYNLT3, AFF1, CENPC, CEP135, MARS1, APOE

Down-regulated or lower (35):
- ALDH6A1 (aldehyde dehydrogenase 6 family member A1)
- CHIC2 (cysteine rich hydrophobic domain 2)
- CD84 (CD84 molecule)
- GCAT (glycine C-acetyltransferase)
- NRXN2 (neurexin 2)
- MAN2B1 (mannosidase alpha class 2B member 1)
- MIR9-1HG (MIR9-1 host gene)
- ITIH3 (inter-alpha-trypsin inhibitor heavy chain 3)
- PGRMC1 (progesterone receptor membrane component 1)
- CSGALNACT2 (chondroitin sulfate N-acetylgalactosaminyltransferase 2)
- PNLIPRP2 (pancreatic lipase related protein 2 (gene/pseudogene))
- PMPCA (peptidase, mitochondrial processing subunit alpha)
- PMP22 (peripheral myelin protein 22)
- CD52 (CD52 molecule)
- KLHL20 (kelch like family member 20)
- DIAPH1 (diaphanous related formin 1)
- GNAS (GNAS complex locus)
- ZSCAN5A (zinc finger and SCAN domain containing 5A)
- EHD2 (EH domain containing 2)
- ZSWIM1 (zinc finger SWIM-type containing 1)
- FAM13B (family with sequence similarity 13 member B)
- NPBWR2 (neuropeptides B and W receptor 2)
- PTMA (prothymosin alpha)
- TACC2 (transforming acidic coiled-coil containing protein 2)
- PRDM4 (PR/SET domain 4)
- L1CAM (L1 cell adhesion molecule)
- KIAA0509
- CRHR1 (corticotropin releasing hormone receptor 1)
- CD3E (CD3 epsilon subunit of T-cell receptor complex)
- ISL1 (ISL LIM homeobox 1)
- NR4A2 (nuclear receptor subfamily 4 group A member 2)
- PDE4DIP (phosphodiesterase 4D interacting protein)
- ITGA4 (integrin subunit alpha 4)
- COL4A3 (collagen type IV alpha 3 chain)
- SKIC2 (SKI2 subunit of superkiller complex)

Gene list: CPC007 A375 24H-fu jmbii105b-10.0
